Organism: Homo sapiens
Source: Harmonizome dataset CM4AI KOLF21J CRISPRi Gene Perturbation Atlas
Set type: gene perturbation
Association: gene-gene perturbation associations by differential expression of gene A following perturbation of gene B
Measurement: gene expression by RNA-seq

Increased expression (237):
SPI1, ATP2B3, BSX, AIFM3, ARSI, ETNPPL, GJA9, PDCD1LG2, SHISA8, PDC, SIRPB2, LINC02798, NPIPB9, PTPRC, MOV10L1, FAM9B, SPINK14, WNT4, CLCNKA, PNMA8C, STRC, FBXL8, ALOX15, CHRD, SLC26A1,
CSRP3, PDE6C, HHEX, ZNF436, PCDHA8, KLHL30, KLHL31, C1orf87, NANOS3, MUC6, CLEC11A, MAGED4, ACVRL1, MOGAT3, RGPD4, DEFB124, PTGER1, NOTUM, TPSD1, PECAM1, ALPK2, GPR22, NEU4, SIGLEC1, LILRB5,
LYVE1, KCNJ9, HES7, SPDYE4, FAM90A12, HTD2, ALPG, ROPN1L, CLDN16, AANAT, TRPC7, ASB11, CEACAM8, RTL5, PCARE, DYNLT4, SPMIP10, CIMIP4, C3orf85, EXOC1L, KIF1C-AS1, NHERF4, SMIM35, TEX46, TMPRSS7,
TSPAN1, ALG10B, RGS21, PGLYRP2, GJD2, MIP, DMBX1, CACNA1S, C3orf80, STARD6, TAS1R1, OR10AG1, SPATA22, LY6H, IMPG1, C15orf62, GATA6, CSAG1, GDF7, HAL, THPO, MRC1, DEFA5, UBXN10, SP100,
MMP1, CD28, QRFP, PATE2, MLC1, APOL3, ZSCAN4, LY6G6D, PCDHAC1, SHOX2, HAMP, IL19, FNDC9, TOPAZ1, ZC3H12D, CRYBA1, DNAJC22, HLA-DQA1, ITLN1, SPATA9, HSPB7, SLC52A1, ACKR2, ITGBL1, PRSS33,
NUTM2A, KCNK15, TCN1, EPGN, ANKRD30B, KIF4B, AMIGO3, G6PC2, SLC6A19, BTG4, SPAG8, MAB21L2, TMEM132C, ALOXE3, SERPINA9, BCL2A1, IRX4, LYZL4, CASQ1, CLEC18B, LGALS9C, SFTA2, NPFFR1, NOX3, IL25,
NKPD1, NUDT17, SNX31, FGFR3, NEK8, KLHL26, SMNDC1, SMYD3, SSTR2, ELF3, ATAD5, FRYL, ZNF584, PTPN14, ABI3, BTN3A3, FAM241A, PTPRR, DDX31, EMILIN2, NTF3, CNIH1, SCART1, NXN, TOP3A,
NPB, TUBB8, ADAM23, AFAP1L2, IL12RB2, MYF6, LOC124906010, DIPK1A, ATP6V1B2, STK32B, FARP2, MARS2, STRN3, RRS1, ASS1, TWSG1, ASAP1, RGMA, THSD4, G6PD, REEP3, DNAAF10, HNF1B, SPDYE2B, CD1D,
RGN, OR1F1, MYOCOS, ACTC1, MPST, RRAS2, NSMF, ZNF20, ARID3B, NFKB1, HIPK2, ZCWPW2, MYD88, CATSPERQ, SLC20A2, TBC1D19, EFNA2, CNOT9, ALG13, FBXO6, IFIT5, ZCCHC10, CDK5RAP2, LRRC69, ZFYVE9,
EIF5B, GLOD4, SEPTIN10, RC3H2, PURG, GPR107, SETD1A, TMEM182, SOHLH2, EVI5, SLC10A7, PTPRA

Decreased expression (155):
F13A1, CD36, ARHGEF33, BTBD6, FGF20, REM2, LIPT1, PCDHGB7, GRK7, HOGA1, MARCKSL1, PTP4A2, LDHB, A1CF, TNNI1, CTF1, LCN15, IRF4, TEX101, LKAAEAR1, PRDM1, PCDHB9, CABP4, PIGZ, BMX,
ADRA1D, CHRNB4, PRDM12, PNMA5, SACK1A, ADIRF, LRRIQ4, FABP12, PRSS55, FGF18, CAPN9, FAM86B2, FMO2, PRTN3, PARVG, GDPD4, CTSS, OPRM1, FAM221B, NUDT18, LGALS14, BAHCC1, TTC29, AKNAD1, TTC22,
TMEM225B, TAFA3, ZAR1L, CSAG3, TNC, TPTE2, SIAE, PVALEF, DDT, CA4, ARL6IP6, HCCS, TMEM81, TSTD2, CD63, ERVMER34-1, TAC3, SLC25A22, MRPL16, HSP90AA1, CHODL, IL27RA, PIDD1, MARCHF10, MAMSTR,
AFMID, PLA2G10, ATP6V0C, USP12, CRNKL1, NTNG2, CDH9, KCNK2, GSTP1, TMEM192, FAM167B, RPUSD2, DPP9, CDH13, PDCD2L, HMX2, VPREB3, TCF3, FUNDC1, C3orf70, PLEKHD1, EFCAB8, GVQW3, VPS37C, FARSA,
POLR1E, RDH5, DDX24, DDX60, PCSK4, IDI1, OR52A1, CORT, ANXA2, WDR86, ODAD3, CANT1, MRPL58, PLAAT3, FMN2, MAPK15, RABL2B, ZC3H11A, TEX11, TRIM38, ATF2, TMTC2, KIF3C, POLR2H, HSPA13,
KDELR1, PTMS, MTX1, P3H1, LOXL1, COL5A3, RBM22, RWDD4, HSPA5, RPS23, SCN4B, OBI1, MBOAT1, DOCK11, HTR1F, FAM20B, CD2BP2, PIK3CB, MARVELD2, OPA3, FGF12, ZSCAN1, SLC52A2, UNC5D, BCAS4,
IP6K1, STON2, ERGIC2, TNKS2, TMEM126A

Gene list: TMEM42
transmembrane protein 42 (NCBI Entrez Gene Database, 131616)
